Set: CPC013 A375 6H-btb06091sc-10.0
Species: Homo sapiens
Database: Enrichr library LINCS L1000 Chem Pert
Set type: genes differentially expressed after treatment with a drug or compound
Resource: https://clue.io/

Up-regulated or higher (113):
ALDH1A3, PRPF18, CASKIN2, COL10A1, ARHGAP19, AK2, ACO2, CCDC6, APAF1, TEX10, ELAVL1, SMARCD2, CEP104, SMC1A, CENPC, PRAF2, CCL25, NR0B2, ARHGEF3, SYNGR3, NREP, EOLA1, DPM2, ERAP1, P4HA2,
ADCYAP1, ENSA, IGHM, HSP90B1, SLC19A4P, COL4A3, IKBKE, CCND1, VWA7, IKBKB, COL1A1, CLCC1, ITIH4, MIA2, DYNC1LI1, CLNS1A, LAP3, ZNF586, CAMKK2, HNF4G, ERLIN1, DAZAP2, CFH, NR0B1, EP300,
HOMER2, DNASE1L1, CAPZA2, DSG2, KCNMA1, PMS2P5, CTF1, DISC1, DICER1, HLTF, AASS, LOC339290, PTK2B, KIF5C, HSD17B11, HEBP1, FOXC2, ABR, XYLB, CEP68, LINC00312, ADD1, APOE, DTL, PHGDH,
ANKRD12, ARHGEF6, SMNDC1, BSPRY, CDHR1, THY1, BBX, IL16, DMD, FERRY3, EYA1, BATF, CD81, ODR4, HCRT, CACNA1D, GPATCH1, AQP1, ELAC2, PMM2, NMT1, ATF7IP2, ESR1, CCR9, HLF,
ADRA1A, MAIP1, IDUA, AURKB, CLN3, UBE2C, TCERG1, RHOV, CCDC22, TLCD3A, DDX28, DNAI2, POLD4

Down-regulated or lower (68):
PYGL ADD3 CUL9 RASA1 POP4 ETV5 BCLAF1 EBP TOX PLK1 CARMIL1 FKBP1A FAM50A STAMBP CACNB2 LSR ZSCAN2 PGRMC1 CILP HLA-DMA SEC61A2 SNTB2 CYP1B1 STAT5B GUF1
CDKN2D ATXN7L1 NPRL3 KAZN CYLD AICDA TMEM8B LINC01565 OGDH LRRC15 HBS1L ACSBG1 ERG28 TP53BP1 CASP6 CMPK1 GCAT ADK ADAM17 CDC42 ARID1A PTPRF PCM1 CSPG4 BTD
EGFR CSNK2A1 ZWILCH KCNJ16 CTTN DRD1 ATP2C1 CETN3 COPB2 GHRHR EFHD1 HFE FXYD6 AGK ZSCAN18 CD7 MYO10 CDK16
